Set: BRD-K69932463_AZD-8055_BT20_24_h_0.04_um
Species: Homo sapiens
Database: Harmonizome dataset LINCS L1000 CMAP Signatures of Differentially Expressed Genes for Small Molecules
Set type: small molecule perturbation
Association: gene-small molecule associations by differential expression of gene following small molecule perturbation
Measurement: gene expression by L1000 assay

Increased expression (94):
1060P11.3 ABCA1 ABHD4 ANK3 ANKRA2 ANXA1 AUH BCAM BRD8 BST2 BTG1 CALCOCO1 CAMLG CCDC28A CCNG2 CDK19 CDKN1B CFLAR CHL1 CITED2 CLU COL4A5 CPD CYTH1 DST
ECHDC2 ERBB3 FAS FN1 FOLR1 GADD45B GCC2 GLUL GRB7 GRN H2AC25 H2BC21 HBP1 HMOX1 HNMT HSD17B11 HSPA1A HTRA1 IDS IFITM1 KDM5A KLHDC2 LAMP3 LBH LGALS8
LXN MAN2A1 MAN2B1 MARCKS MVP N4BP2L1 NAV2 NBR1 NCOA2 NEAT1 NOP53 NT5DC2 OGT PDCD4 PERP PIP5K1B PLXNB2 PNRC1 PPBP PRKCD RB1CC1 RBM47 RGCC RNF44 RPL31
RPS27L RSRP1 S100A14 SAT1 SCNN1A SELENOP SLC2A10 SORL1 SOS2 ST3GAL6 TFPI2 TGIF1 TNFSF10 TRAPPC6A TRIM22 VCAN WDTC1 WIPI1 YPEL5

Decreased expression (89):
- AK2 (adenylate kinase 2)
- AK4 (adenylate kinase 4)
- AKAP12 (A-kinase anchoring protein 12)
- AKR1B10 (aldo-keto reductase family 1 member B10)
- AKR1C2 (aldo-keto reductase family 1 member C2)
- AKR1C3 (aldo-keto reductase family 1 member C3)
- ANXA10 (annexin A10)
- BNIP3 (BCL2 interacting protein 3)
- CCT2 (chaperonin containing TCP1 subunit 2)
- CD24 (CD24 molecule)
- CDC25A (cell division cycle 25A)
- CDC6 (cell division cycle 6)
- CEP15 (centrosomal protein 15)
- CHCHD3 (coiled-coil-helix-coiled-coil-helix domain containing 3)
- CTPS1 (CTP synthase 1)
- CTSE (cathepsin E)
- DES (desmin)
- DHCR7 (7-dehydrocholesterol reductase)
- DTL (denticleless E3 ubiquitin protein ligase adapter)
- ELOVL6 (ELOVL fatty acid elongase 6)
- ENO1 (enolase 1)
- FABP5 (fatty acid binding protein 5)
- FADS1 (fatty acid desaturase 1)
- FHL1 (four and a half LIM domains 1)
- G0S2 (G0/G1 switch 2)
- GAL (galanin and GMAP prepropeptide)
- GALNT14 (polypeptide N-acetylgalactosaminyltransferase 14)
- GGCT (gamma-glutamylcyclotransferase)
- GINS2 (GINS complex subunit 2)
- GPX2 (glutathione peroxidase 2)
- GSTM3 (glutathione S-transferase mu 3)
- HACD3 (3-hydroxyacyl-CoA dehydratase 3)
- HK2 (hexokinase 2)
- HOMER1 (homer scaffold protein 1)
- ICMT (isoprenylcysteine carboxyl methyltransferase)
- ID1 (inhibitor of DNA binding 1)
- ITGAE (integrin subunit alpha E)
- KRT17 (keratin 17)
- LRP8 (LDL receptor related protein 8)
- MAP1B (microtubule associated protein 1B)
- MCM10 (minichromosome maintenance 10 replication initiation factor)
- MCM3 (minichromosome maintenance complex component 3)
- MMP7 (matrix metallopeptidase 7)
- MRPL12 (mitochondrial ribosomal protein L12)
- MRPL42 (mitochondrial ribosomal protein L42)
- MRTO4 (MRT4 homolog, ribosome maturation factor)
- MTCH2 (mitochondrial carrier 2)
- MYBL2 (MYB proto-oncogene like 2)
- MYH11 (myosin heavy chain 11)
- NEB (nebulin)
- NOLC1 (nucleolar and coiled-body phosphoprotein 1)
- NPTX2 (neuronal pentraxin 2)
- NTRK2 (neurotrophic receptor tyrosine kinase 2)
- OLFM4 (olfactomedin 4)
- P2RX5 (purinergic receptor P2X 5)
- PCOLCE2 (procollagen C-endopeptidase enhancer 2)
- PFKP (phosphofructokinase, platelet)
- PFN2 (profilin 2)
- PGM1 (phosphoglucomutase 1)
- PHLDA2 (pleckstrin homology like domain family A member 2)
- PLN (phospholamban)
- PNP (purine nucleoside phosphorylase)
- PPARG (peroxisome proliferator activated receptor gamma)
- PPP1R1A (protein phosphatase 1 regulatory inhibitor subunit 1A)
- PPP1R3C (protein phosphatase 1 regulatory subunit 3C)
- PRKACB (protein kinase cAMP-activated catalytic subunit beta)
- PRKCB (protein kinase C beta)
- RAB29 (RAB29, member RAS oncogene family)
- RDH11 (retinol dehydrogenase 11)
- RFC2 (replication factor C subunit 2)
- RIOX2 (ribosomal oxygenase 2)
- RNF128 (ring finger protein 128)
- RRM1 (ribonucleotide reductase catalytic subunit M1)
- RRM2 (ribonucleotide reductase regulatory subunit M2)
- S100A8 (S100 calcium binding protein A8)
- SFN (stratifin)
- SKP2 (S-phase kinase associated protein 2)
- SNRPA1 (small nuclear ribonucleoprotein polypeptide A')
- SPINK1 (serine peptidase inhibitor Kazal type 1)
- SRM (spermidine synthase)
- STRA13
- SYNM (synemin)
- TFRC (transferrin receptor)
- TIPIN (TIMELESS interacting protein)
- TLCD3A (TLC domain containing 3A)
- TPM1 (tropomyosin 1)
- TRAPPC3 (trafficking protein particle complex subunit 3)
- TSPAN8 (tetraspanin 8)
- TUBB6 (tubulin beta 6 class V)
